# CPC014 PC3 24H-BRD-K05977823-10.0

Organism: Homo sapiens
Source: Enrichr library LINCS L1000 Chem Pert
Set type: genes differentially expressed after treatment with a drug or compound
Resource: https://clue.io/

Up-regulated or higher (32):
- YIPF1 (Yip1 domain family member 1)
- PNLIPRP2 (pancreatic lipase related protein 2 (gene/pseudogene))
- ALDH18A1 (aldehyde dehydrogenase 18 family member A1)
- FUBP1 (far upstream element binding protein 1)
- ID4 (inhibitor of DNA binding 4)
- ATAD2 (ATPase family AAA domain containing 2)
- DPM3 (dolichyl-phosphate mannosyltransferase subunit 3, regulatory)
- PMP22 (peripheral myelin protein 22)
- TP53 (tumor protein p53)
- MRM1 (mitochondrial rRNA methyltransferase 1)
- NRP1 (neuropilin 1)
- RASA1 (RAS p21 protein activator 1)
- PRG4 (proteoglycan 4)
- NR2F6 (nuclear receptor subfamily 2 group F member 6)
- ST3GAL6 (ST3 beta-galactoside alpha-2,3-sialyltransferase 6)
- IER3IP1 (immediate early response 3 interacting protein 1)
- ARID5B (AT-rich interaction domain 5B)
- APEH (acylaminoacyl-peptide hydrolase)
- PSMA7 (proteasome 20S subunit alpha 7)
- NPBWR2 (neuropeptides B and W receptor 2)
- HMOX1 (heme oxygenase 1)
- PMPCA (peptidase, mitochondrial processing subunit alpha)
- CRY2 (cryptochrome circadian regulator 2)
- RARB (retinoic acid receptor beta)
- ITGA7 (integrin subunit alpha 7)
- DLEC1 (DLEC1 cilia and flagella associated protein)
- TG (thyroglobulin)
- PSMG1 (proteasome assembly chaperone 1)
- ITGB3 (integrin subunit beta 3)
- KIF22 (kinesin family member 22)
- DYNC1LI2 (dynein cytoplasmic 1 light intermediate chain 2)
- EPS8 (EGFR pathway substrate 8, signaling adaptor)

Down-regulated or lower (32):
ADAM17, AMZ2, ASAP3, ASB1, ATP5MJ, BSPRY, C2CD2, CASP6, CDON, CFLAR, CHIC2, CNIH1, COL5A1, DAXX, DCTN3, DLGAP1, EML3, GPATCH3, HROB, IGHM, MTERF3, RPN1, SMNDC1, STAT5B, TCERG1,
TRIM2, ZNF783, ZNF787, ZNF79, ZNHIT2, ZNHIT3, ZNHIT6
